AA-10-BH32_0.01uM
Homo sapiens, Harmonizome dataset NIBR DRUG-seq U2OS MoA Box Gene Expression Profiles

Dose=0.01uM, (2S)-N-[(1S)-2-[(3aR,7aS)-7-oxo-6-(2-phenylethyl)-2,3,3a,4,5,7a-hexahydropyrrolo[2,3-c]pyridin-1-yl]-1-cyclohexyl-2-oxoethyl]-2-(methylamino)propanamide, Inhibitor of Apoptosis Proteins (IAP) Inhibitors;Apoptosis Inducers targeting XIAP (Novartis, 59788086)

Link: https://pubchem.ncbi.nlm.nih.gov/compound/59788086
Set type: drug perturbation
Association: gene-drug perturbation associations by differential expression of gene following drug perturbation
Measurement: gene expression by RNA-seq

Increased expression (39):
RPS2, FTL, ATF4, CDC42EP1, SH3BGRL3, TNFRSF12A, GRINA, TAGLN2, PPP1R14B, RPL29, SERF2, SLC25A39, RHOC, ITM2C, GPX4, MZT2B, SDC4, PEA15, LY6E, WDR6, CSRP1, MRPL12, OAZ1, PNO1, PITX1,
PFN1, TARDBP, MLF2, ZNF358, MT2A, MAD2L2, BCL7C, VEGFB, CCDC85B, ATP5F1D, FBXW5, SRMS, SELENOW, RAB1B

Decreased expression (8):
- RRM2 (ribonucleotide reductase regulatory subunit M2)
- MAGED1 (MAGE family member D1)
- TPM1 (tropomyosin 1)
- DERA (deoxyribose-phosphate aldolase)
- CALM2 (calmodulin 2)
- C5orf46 (chromosome 5 open reading frame 46)
- KRT10 (keratin 10)
- RPS27L (ribosomal protein S27 like)
